# Temperatures ssh referencing products annealing, PMC5796689 (Table1)

Organism: Homo sapiens
Source: Enrichr library Table Mining of CRISPR Studies
Set type: hits from tables of published CRISPR screens

Genes (15):
- ASS1 (argininosuccinate synthase 1)
- CTH (cystathionine gamma-lyase)
- NR1H2 (nuclear receptor subfamily 1 group H member 2)
- FGB (fibrinogen beta chain)
- SOD1 (superoxide dismutase 1)
- P4HB (prolyl 4-hydroxylase subunit beta)
- CYP2E1 (cytochrome P450 family 2 subfamily E member 1)
- HPX (hemopexin)
- APOA2 (apolipoprotein A2)
- PFN1 (profilin 1)
- GAPDH (glyceraldehyde-3-phosphate dehydrogenase)
- SLC39A7 (solute carrier family 39 member 7)
- SARDH (sarcosine dehydrogenase)
- ARFRP1 (ARF related protein 1)
- FABP4 (fatty acid binding protein 4)

Study: PMC5796689
